Gene set: GSE130437 2 V 3 PALBOCICLIB HUMAN
Species: Homo sapiens
Database: Enrichr library RummaGEO DrugPerturbations 2025
Study: GSE130437
Set type: genes differentially expressed after treatment with a drug or compound
Resource: https://rummageo.com/

Up-regulated or higher (1306):
AURKC, PTPN14, ABCC4, CMTM7, CCN2, SPRY2, PEA15, F2RL1, PPP1R18, CD44, TESPA1, WWTR1, LCN2, IFNGR1, FAT4, EDN1, ABCA1, PANK2, ANOS1, ZNF875, EHD4, IL7R, ZNF502, CPPED1, ZSWIM6,
NXF3, PHYHIP, SERTAD2, TOMM34, RIN2, ODF2L, ZNF585A, EPHA5, CPT1C, USP49, CCNDBP1, BTN3A3, ZSCAN30, PDE10A, PAQR5, CAMK2D, ZFP82, PARP3, IL15, TIAM2, TNFRSF9, CPVL, PARVA, RAI14, PRKCA,
CD163L1, MTFR1L, PROCR, SLCO1B3, RAB8B, DIPK1A, ZNF613, SFXN3, CD300C, SNAP91, NES, CDK14, SH3GLB1, FOSL1, FHIT, C3, CRLF2, TGFB2, BICC1, ACD, IGF2BP2, AMPD3, BPI, KDELR3, TNFRSF10B,
HBEGF, ST8SIA1, ITGA2, PNPLA3, OAZ2, PRRG1, RGS10, HGSNAT, MT1A, UROS, GLIPR1, VEGFA, KRTAP2-3, CFLAR, NLRP2B, XKR3, TCEA3, MYO1E, DPH3, SH3TC2, MAMDC2, WLS, NDUFA12, LRRC15, FAR2,
ARHGEF3, TOGARAM2, KLF6, ZNF22, GSTO1, FAM133A, PARP8, PRICKLE1, DHX34, ZNF518B, HLA-DRA, SGCZ, SQOR, HDAC3, SPMIP4, RBFOX2, PPT2, SPRED3, SRPK1, ZNF582, ARHGAP31, NDRG3, TRANK1, GLYAT, TRAF1,
GSTM1, NBR1, REXO2, PDGFC, ANXA2, TAF1A, UAP1, IGF2BP3, NLRP14, DUSP5, ATP10D, ZCCHC4, ILDR2, ERC1, HERC5, GPR3, PITPNM3, MSRB3, PIK3C3, ZC3H12C, PLEKHM3, VGLL2, ELAVL3, TP53BP1, ZNF90,
MIMS1, TTC1, MGAM2, TRAM2, FBXO48, ARHGAP9, FAM107B, ARPIN-AP3S2, FAM13C, HOXB9, EMP1, SP100, POU2F2, SEC31A, GCNT2, LAMC1, HS3ST3B1, MITF, CHST11, ADAM19, ALOX5AP, LIX1L, RPL7L1, PHF7, HLA-DMB,
SCG2, LAPTM5, LIFR, ZNF584, TM9SF2, DAB2, MMP3, TTC38, AFAP1L2, SUGP2, MCCC1, CCDC80, LHX6, RPL23, ZNF727, PLEKHA2, MICAL2, LAMP1, TSPAN2, OGFRL1, ARHGDIB, MYL1, ALDH9A1, CD22, IL36R,
MAML2, NBPF8, PTPRE, DUSP10, CHST2, BHLHE40, NELL2, ANO10, GALNT10, UBE2E3, SPAG16, CD274, NOTCH2, TSPAN5, TNFAIP3, PRG2, LPAR3, PTDSS1, IRS2, TIMP2, DCTD, JAZF1, AGAP9, STK4, IKBIP,
TPST1, SERPINB2, WDR35, SLFN12, COXFA4L3, ERCC6, ZNF559, SEC14L3, ARHGEF28, MAFF, SYNJ2, MRPS10, IMMT, MANF, NRP2, NRP1, ABL2, ANG, KCTD20, MAMLD1, GPAT4, INSIG2, VPS54, EIF2S2, PXDN,
PHACTR1, CDC42BPA, DCBLD2, SLC30A7, COL8A1, LIPG, PLCE1, SCN9A, LPP, MEDAG, ARHGAP28, CCR1, CTDSPL, COL25A1, HYCC1, CREB3L2, RRAGC, UQCC1, MOCOS, CST7, KCNJ14, PCGF6, KCNE3, MRAP2, ECSCR,
GID4, ATP5F1A, ESYT2, OTUB2, VSTM1, MYLK, PAX8, PTCH1, WNK3, IFI44, DGLUCY, RAD21L1, CAP1, PTCD3, CARD16, CAMK4, EPG5, TMEM74, PPARA, CCNE1, NFS1, TFB2M, LIPH, CLDN1, PCDH18,
BBX, HLA-DRB3, SMIM29, ZNF547, CFH, HORMAD1, ARIH2, HERC4, SLC17A5, RCAN1, PALM2AKAP2, H3-7, SBF2, TARS1, CYLD, PGM3, NLRP1, DOCK9, RHOJ, RAB32, DOCK4, SLC25A3, GRB10, IL11, PLEKHG7,
GANC, SWAP70, WASHC2A, CA13, ARHGAP18, FEZF1, GUCY1B1, DENND5A, F3, UPP1, PGM1, SRPX, DDX60L, ALPK2, DNAJC18, KIAA0753, CUL4A, IL31RA, TFCP2, OTULINL, PM20D1, LPIN2, ACTR8, FST, GNG12,
TRIM38, NNMT, TNIK, CNTNAP1, ZEB2, B4GALT5, ZNF317, FJX1, CXorf38, LIMA1, PTTG1IP, USO1, CLHC1, ATP6V0D2, CLIC5, KLF12, DENND11, IPO5, SLC35F2, ZKSCAN3, SEC24D, WDR11, LY75-CD302, SPART, ENOX1,
LAMA4, ZNF665, PVR, ALDH2, PATL1, GMNN, TMEM230, NDUFAF1, GALNT15, SERPINB1, CCL2, NDP, CRLF3, PRUNE2, ZNF532, UTP6, RBKS, SLC20A1, ZNF426, AFAP1, GRIK4, FKBP7, ZSCAN23, NMT2, CYP39A1,
TUBGCP3, DUSP4, JPH2, PRKCSH, HKDC1, ARSJ, PDLIM5, CEP41, TNFSF10, ARL4D, ARL4C, TMEM181, SH2D1B, LOXL4, TACC1, ANTXR1, DST, MAPRE1, ITGA10, FAM135A, ANKRD13A, VAMP3, ERCC5, GNS, NCKAP1L,
MECOM, CORO1C, STAMBPL1, AIDA, CEP97, SELENOK, RNF8, PRXL2C, HSP90B1, EFNB2, FOXN3, ZBED3, NIPAL3, MARCKS, NCBP3, NPC1, ZNHIT6, KCTD6, SACS, PIP4P2, HLA-DOB, CXCL8, UBE2H, NT5E, ATP2A2,
GBP1, GART, FAM9B, SDC4, OSBP, CDC16, PLIN2, GJB2, HOMER2, TFDP2, FABP5, USP24, ZNF71, SNAPC1, UTRN, BCL11B, MAP7D3, CRTAP, MYH3, GOLGA8F, LYN, PLA2R1, PID1, CPNE8, UBE2E2,
ANKRD10, DNER, WASHC2C, ACO1, PALS2, HOXD4, TMED7-TICAM2, ACOT9, SLC37A3, LHFPL3, IARS1, MSMO1, CCN3, FAM229A, LIMCH1, CDCA7L, SAMD4A, CEP170, STING1, FMNL3, RGS2, CMKLR1, NNT, CLDN2, CTSZ,
EGF, NEDD4L, TMEM154, SLC31A1, PARP12, TNFSF15, UQCRFS1, CYP1A1, CCDC69, PLIN4, DDO, B4GALT1, FBXO8, FMN1, SHOX2, SHFL, CLSTN1, SLC2A12, DYRK3, SOX21, DNAH2, PPP1R9B, DGKI, GNPDA2, ZNF626,
ZFTA, OVCH2, RGMB, ADAM9, ARHGAP22, ABCA8, ACACA, HFM1, SNAI2, GABARAPL1, NCEH1, SLC25A12, UTP25, LMLN, DBT, MIURF, MYOF, MPG, XPNPEP1, CDK6, GLMN, FZD2, IFT52, DDR2, ADAM10,
ZNF844, LRRC8C, DLC1, LHFPL6, IRF4, MAPK13, NSRP1, ARFGAP3, S100A6, SLC6A13, GPR176, RIOX2, FYRD1, S100A4, PLEKHA4, NXPE3, GABRG1, COL12A1, TBC1D4, OPTN, TTC17, CCDC50, DOCK5, CTSS, SLFN13,
SERPINB8, DCT, URI1, DPF3, CFAP95, SCML1, SLC37A2, EYA4, NKX3-1, NRG1, TMEM242, TUBGCP4, CALU, ELL2, ASB1, NPBWR1, FBN1, YPEL5, GLOD4, ZNF215, AKAP12, RUNX2, BCAR3, JCAD, SH2D3C,
GLRX, TPGS2, ZNF585B, CLDND1, GIT2, NUDT19, LEF1, CDC42EP5, GNPDA1, CYP2U1, ARHGAP26, RASA3, DNAAF9, SNX7, PTPRJ, VN1R1, GBP4, STX2, CAVIN1, PSMD13, KHDRBS3, EID2, BMP2K, MRAS, F2R,
ZNF274, ADAMTS6, BLTP1, CENPF, TGFA, ITGA1, CNTNAP3C, LPIN1, NOCT, SYNE3, SEC22C, CYP4V2, ZBTB38, FAT1, PXK, TMEM69, BIVM, P3H2, RBMS2, ZNF699, SLC12A6, CAPN2, IL1A, RCAN3, BACE2,
USP47, SHCBP1, P2RX5, MGST3, NAV1, ADPRM, RNF185, SRI, TMCC3, OSMR, ANGPT1, MPZL1, MEF2C, DDIT4, SLCO1B1, ANK2, BRIP1, FAM13A, SH3PXD2A, FMNL2, CHST10, TMBIM1, SGK1, SEPTIN10, PLPP6,
CDC123, JOSD1, AATF, CST4, CEACAM1, SLC25A37, TM4SF19, TOX4, MAP4, AAK1, MPP4, TMEM45A, FMOD, SSR3, RCSD1, TFG, TTPAL, LARS1, SYNE1, VWDE, GOLM1, LPXN, PARP4, MTMR1, HSPA5,
RGS4, CLCN4, PXMP2, NALCN, FBXL2, UCHL3, LOX, ITGAE, TSR1, PGBD1, RABGEF1, SLC47A1, IL18R1, TFCP2L1, FPGT-TNNI3K, FN1, IPO9, CENPV, NIBAN1, ODAPH, CCDC146, SHC3, ETV5, PAG1, A4GNT,
PLSCR4, EXT1, NBPF15, SOAT1, KLHL29, MACF1, HDAC9, FOXA2, NLRP2, UGT8, ANKRD29, CCDC3, STEAP2, CRIM1, RASSF4, IFFO2, STARD3NL, HS3ST1, RHBDL2, CSF3, SERINC3, ERAP1, EBI3, FSTL1, HERPUD1,
MAP4K4, SIGMAR1, INPP1, ZNF462, FKBP14, NPAS2, ZNF790, FPR2, SEC14L2, GJA1, IGFBP7, DPYSL3, PRKCE, MOK, TRIM9, ENY2, DPYSL2, RPS6KC1, ZNF501, TUT4, FAM171A1, PXDC1, DHX33, CTNNB1, C19orf12,
GPAT3, RTN4, WWC2, OAT, ACSL1, SLC1A1, CRK, GNE, SSH2, LRRC42, NT5C3B, APLP2, FERMT1, ALKBH3, RASGRF1, YWHAE, POFUT1, CD59, CAPRIN2, KCNH8, UBASH3B, JHY, HNF4G, ITGA6, CDKL1,
KLHL4, NDUFAF2, SH3RF3, CRYBG3, GARS1, IFNGR2, NFIA, AK2, SEC14L1, CHRNB1, PEX19, SEC31B, SLC35B4, MUSK, VCL, PNMA8A, IFIT3, CLCN3, NHSL2, CHST3, SORD, MARF1, VEGFC, NTM, GPR155,
RTCA, ADD3, ZNF347, TM2D2, AP2B1, RGS7, ARHGEF2, NSMCE3, SRPX2, C2CD2, DPYD, RASAL2, P3H1, APOBEC3G, SOAT2, GSTM2, SFT2D1, TCP11, DENND5B, ZNF415, ARMCX2, DUSP3, MCUR1, SSH1, TLR4,
STN1, RECK, CFB, ZNF45, CKAP4, MARCHF4, PDHB, ZBTB18, SPTBN1, TNFSF9, BTN2A2, C20orf202, ATP6V1D, SLC39A14, INTU, EXOC2, ADM, ARMH4, SPOCD1, STS, PRSS23, BEND7, ADORA2B, SLC9A7, G0S2,
SMURF2, ALDH7A1, CGAS, PLRG1, ZNF528, C6orf89, AGTPBP1, TTC4, TRIM6-TRIM34, NEK9, SEC14L6, RNF145, ITPRIPL2, DCP1A, FKBP1A, NCOR1, CNIH3, HMSD, AFF1, MPZ, FBXO32, ANTXR2, VPS33A, CASP4, CPOX,
ZNF569, ZEB1, PRR5L, YEATS2, SLC71A1, GNG2, TSLIG3A, SRD5A1, POLR1E, LUM, CCNB3, SCGB1D1, DESI2, MERTK, OCIAD2, HEBP1, TEAD1, NFIX, ARF4, TPST2, CSRNP3, SAA2-SAA4, AASS, PSD3, ITSN1,
YIPF5, FNDC3B, OSER1, DNMBP, SLC35G2, WIPF2, HSD17B12, PPP3CA, VPS53, ADH5, FRMD5, RNF144B, ECM1, PLCXD2, CTSO, MILR1, PIBF1, CCDC9B, DSE, PLAC8, MMP1, ADAM17, TBC1D22B, SOD2, GLRB,
IGFBP3, TRDMT1, AKAP6, ZNF792, HLA-B, ADGRL2, ATF6, ZNF608, EXTL2, PSAT1, KLHL7, ZNF583, PCNX4, EVI5, GLT8D1, THBS1, EIF3F, SEPTIN6, CLTCL1, SLC9D1, SNTB1, SLC16A4, INTS7, LUZP1, TRERF1,
ANXA1, SERAC1, CMTM3, HSD3B1, NUP98, APP, SLFN5, KLRC4, DHX35, TCF7L2, PDCD1LG2, PLPP1, BTRC, GNAI1, MINAR1, GABBR1, PELO, TNFSF13, ZNF615, CACNA2D1, COX18, PRTG, TRIP10, CLIP4, CDS2,
ZDHHC5, TMEM225B, COLGALT2, C1S, EDIL3, CFAP251, NUAK1, LARP6, GABRA3, SPOCK3, DNHD1, DCAF8, PARM1, CDC42EP3, RCN3, AHCYL1, FLRT2, LONRF3, ECI2, ZNF266, ATL1, METTL8, PTPRB, TP53INP2, MAP1B,
TAOK3, PTPRR, GPC6, MCTP1, SYNPO, ZFPM2, BTN2A1, LMO7, GLTP, FAM216A, TIMM23, PNMA2, GPATCH8, CDK5RAP1, FBXO39, FRMD4A, LAMB1, TRPC4AP, C2orf66, CEP112, NDUFV2, YPEL4, TDO2, GTF2H5, XPO7,
BLMH, CKS1B, SNUPN, BEND4, NCF2, GABARAP, COPB1, FYN, CCDC180, NCSTN, EVA1A, CLIC6, AKT3, SNX9, LRP12, HTR7, MAP3K7CL, CH25H, ASB2, TMEM100, MARCHF8, OSTC, RGS5, PAPPA, CCRL2,
SLC38A1, ULBP2, LPL, CASP3, AHNAK2, AOPEP, PLXNC1, GAL3ST3, DERL2, CSGALNACT2, PTK2, NUB1, EXT2, ZNF214, BIRC2, ANKH, APOL6, BAG2, IKBKB, EPDR1, PFDN2, GRK5, HOOK3, OPHN1, ZNF697,
PARL, TIMM17A, TP53BP2, OAS2, SLTM, PDE4D, ZNF614, TMEM248, RORA, GSTT2B, ATP6V0A4, EFNA5, MCFD2, LRRC49, ERC2, TLL1, DDX60, PROS1, GNAL, DPH5, ZNF320, DRGX, PACC1, ATP6V1B2, TRAPPC3,
NFE2L3, KCTD7, ESM1, ZNF521, SLC22A3, AFF3, ZDBF2, DUSP12, MAPK8, CDR2, ANKRD27, ANO2, ADRB2, NPC2, TTBK2, RPL5, ZIM3, APH1B, NECTIN3, RUFY1, ADGRF1, SLC2A3, RPGR, PRNP, ZNF439,
ZNF8, SPRY1, MYCBP2, IFIT2, EIF2AK4, LRRK1, MXRA7, PALS1, TANC1, COMMD7, STRIP2, PDE8B, SLC35F3, SERPINB9, ZFYVE9, IL6ST, SAMHD1, EDEM1, ANKRD44, ZSCAN18, TNFRSF10D, SH3D19, NMNAT2, IL17RD, CPA4,
LTBP3, CALD1, CREB5, SH3KBP1, PKN1, OSBPL3, LRRC34, PWP1, FRMD6, KIF26B, TAF4B, ZNF382, FPR1, PEG10, MYO10, RCAN2, PDP2, TIE1, UNC13A, KCTD10, DUSP6, ST6GAL1, ASAP1, PHF20, CPQ,
CHMP1B, LMO4, SERPINE2, ARHGAP29, PCID2, RCN1, XAGE1A, CD8A, LCTL, ZFP37, CHMP4B, EGFR, ADAMTS12, ACSS2, ATM, AKIP1, CHORDC1, MOB3B, SYS1, B2M, B4GALT6, PRKD3, PLEK2, ANXA5, REPS1,
CNTN1, AGPS, KLF8, MXI1, UXS1, SLC7A11, ICAM1, ZNF470, SPTLC3, ZNF367, TM4SF1, CASP10, ZPBP2, NEK10, TTL, MMP8, RNF170, TNFRSF14, NDRG1, SIRPB1, NCOR2, HAND1, IL1B, SGCE, EHF,
PDE7B, ABLIM1, GFPT2, TSC22D1, SH2B3, TNFRSF21, EHBP1, ANKRD33B, SORBS2, SH3BP4, CYBRD1, PCOLCE2, DIAPH3, POLR1A, SGTB, PRSS51, TXNRD1, CNIH4, SGCB, UPF3A, TGFBR2, GXYLT2, PITPNA, KLHL24, QDPR,
ASXL1, SMARCA1, NAV3, DSG2, PTPN21, RTL3, FAM114A1, SLC38A9, CHSY3, TRIML2, ZNF546, PDE4B, RTN1, HIVEP2, MAP1LC3B, HTRA1, NBPF10, COPA, HEXIM1, KDSR, CCDC88A, DNAJB6, FBXL13, TNFRSF10A, HCLS1,
ERAP2, PPP1R15A, PLAAT1, SPRY4, SPRED1, ADAMTS3

Down-regulated or lower (744):
ABAT, ABCG2, ACKR3, ACSF3, ACTR3C, ADAM2, ADAT1, ADGRV1, ADI1, ADIPOR1, AGBL1, AGR2, AGR3, AK7, AKR1C2, AKR1E2, ALDH3B2, ALDH5A1, ALG10B, ALKBH1, AMOT, ANK3, ANKEF1, ANKRD18A, ANKRD18B,
ANKRD50, AP1G1, AP4B1, AP5B1, APCDD1, APPBP2, AREG, ARFGEF3, ARHGAP36, ARHGAP44, ARHGDIG, ARHGEF35, ARID2, ARSD, ARSG, ASCL2, ASPG, ASRGL1, ATF7IP2, ATIC, ATMIN, ATP5F1E, ATP5MJ, ATP8A2, ATP8B1,
ATP9A, ATP9B, ATPSCKMT, ATRAID, ATXN1L, ATXN7L3B, AVL9, B3GALNT1, BAMBI, BBS4, BCAS2, BCL2L11, BCL2L15, BEX5, BICDL1, BMP7, BOLA1, BRD2, BRD3, BTG2, C17orf58, C1orf21, C1orf210, C21orf58, C2orf68,
C5AR2, C9orf152, C9orf78, CA2, CA4, CACNA1D, CACNG4, CADM1, CALCR, CALM1, CALML4, CARMIL1, CASZ1, CBLN4, CCDC117, CCDC121, CCDC159, CCDC171, CCDC6, CCDC89, CCSER1, CCT5, CD109, CD24, CD9,
CDC37L1, CDC42BPG, CDC50B, CDH15, CDK5RAP3, CDKN2A, CDKN2B, CELSR1, CEP15, CERS6, CHD7, CHDH, CHEK2, CHMP4B, CHURC1, CIRBP, CISH, CLEC3A, CMC2, CMTR2, CMYA5, CNNM4, CNTLN, COBLL1, COG4,
COIL, COL21A1, COL4A5, COL5A3, CORO7-PAM16, COX6C, CPT1A, CRABP1, CRACDL, CROT, CRYBG1, CSTA, CTCF, CTNND2, CTSH, CUX1, CXCL16, CXXC5, CYB5B, CYB5D1, CYFIP2, CYP1B1, CYP4F11, DAZAP2, DBR1,
DCDC2, DCLRE1B, DCPH1, DDB2, DENND2D, DEPDC5, DEPTOR, DGCR8, DHRS4, DHTKD1, DHX40, DIDO1, DIO3, DLX3, DMAC1, DMRTA1, DNA2, DNAJA4, DNAJC12, DNAJC22, DOCK8, DPYSL4, DSCAML1, DTNA, DTNB,
DUSP16, DYNLL2, E2F2, E2F8, EAF1, EAPP, ECEL1, EEF1AKMT1, EFCC1, EFR3B, EIF3C, EIF4B, ELOF1, ELOVL2, ELOVL7, EMC3, EME1, EME2, EML1, EMP2, ENOSF1, ENOX2, ENSA, ENTPD2, ENTREP1,
EPB41L5, EPCAM, EPHA7, EPPK1, ERBB3, ERCC3, ERMP1, ERN1, ERV3-1, ERVMER34-1, ESR1, ESRP1, ESRP2, EVL, EWSR1, FAIM2, FAM117B, FAM222A, FANCC, FANCF, FARP2, FBP1, FBXL22, FBXO21, FBXO22,
FGFR2, FGFR3, FKBP4, FLRT3, FLVCR2, FOCAD, FOXA1, FOXD1, FOXO3, FRAT2, FRK, FTH1, FTSJ3, FUS, FUT9, FZD4, GALP, GAN, GATA2, GATA3, GATAD1, GCH1, GFRA1, GGCT, GID8,
GINS2, GK, GLCCI1, GLUL, GNG4, GNL3L, GOLGA8A, GP2, GPC4, GPD1L, GPR27, GRB14, GREB1L, GRHL1, GRHL2, GRTP1, GSE1, GSR, GYG1, H2AJ, H2AP, H2BC21, H2BC9, H3-3B, H3C7,
HACD2, HAUS4, HDDC2, HEATR6, HENMT1, HIPK1, HIRIP3, HMCN1, HMGB2, HMGN1, HOMER2, HOMEZ, HOOK1, HOXA4, HOXC11, HSDL1, HUNK, ICA1, ID2, IDH2, IFT122, IFT22, IFT46, IGF1R, ILF2,
ING5, INHBB, INIP, INTS6L, IP6K2, IQANK1, IQCB1, IQCC, IRF6, IRS1, IRX2, ISOC1, IST1, ITIH6, JAG2, JAK1, JAK2, JARID2, JPT2, KARS1, KAT6B, KBTBD4, KCNF1, KCNK1, KCTD15,
KDM2A, KICS2, KIF12, KIF16B, KIF26A, KIF5C, KITLG, KLF4, KLHDC7A, KLHL36, KLHL9, KLK6, KLRG2, KNOP1, KPNA2, KRABD5, KRT13, KRT18, KRT37, KRTAP11-1, L2HGDH, LARGE1, LCMT1, LGALS3, LHX1,
LMNB1, LNX2, LPCAT1, LRATD1, LRATD2, LRFN2, LRRC1, LRRC10B, LRRC4C, LSG1, LSM14B, LURAP1L, LYPD1, LYPD3, LYPD6, LYPD6B, MAB21L3, MACC1, MACROD1, MACROH2A1, MAFB, MAL2, MALRD1, MAN1C1, MANEAL,
MANSC1, MAP7, MARCKSL1, MARVELD2, MARVELD3, MAST4, MB21D2, MBOAT1, MBTPS1, MCM4, MCM6, MED12L, MESD, METTL18, METTL2A, MNX1, MPP3, MPP7, MPPED2, MPZL2, MPZL3, MREG, MRFAP1, MRM2, MRPL57,
MRPS21, MRPS23, MSI1, MSI2, MSX2, MTHFD1, MTMR4, MTUS1, MXD1, MYCN, MYO1D, MYO5B, MYO5C, MYORG, NAA60, NAALADL2, NBPF1, NCAM2, NCOA1, NCOA3, NDUFAB1, NDUFB9, NDUFS3, NECAB1, NEDD9,
NELFCD, NETO2, NEURL1B, NFATC2IP, NHSL1, NINL, NOP9, NOS1AP, NPIPB12, NRARP, NRCAM, NRG3, NSMCE2, NTN1, NUP210, NUP210L, NXNL2, OAS3, OCLN, ORMDL2, OSR2, OVOL1, PAAF1, PABPC1L2B, PABPN1,
PADI2, PAIP2B, PBLD, PCDHB3, PCDHGA2, PCED1B, PCF11, PCGF3, PDCD6, PDGFB, PDK3, PDXDC1, PDZD4, PER2, PFDN4, PFN2, PGP, PHF2, PHGDH, PHKA2, PHKG2, PIK3C2B, PIK3R3, PIP4K2C, PITPNC1,
PKIB, PKP1, PLCB1, PLEKHA6, PLEKHH1, PLPP6, PLSCR1, POGZ, POLA2, POP5, PPIC, PPIL6, PPL, PPM1D, PPM1H, PPM1L, PPP1R13B, PPP2R2C, PREX1, PRIM1, PRIMA1, PRKX, PRLR, PRMT6, PSMC3IP,
PSMC5, PSMD6, PSMD7, PTGFRN, PTGR3, PTMA, PTPMT1, QPRT, RAB11FIP1, RAB11FIP4, RAB15, RAB30, RAD51C, RALGPS1, RAMAC, RAN, RASEF, RBM4, RBM47, RBM4B, RBPMS, RCL1, RERG, RET, REXO5,
RGS12, RGS16, RHPN2, RIC1, RIPPLY3, RMI2, RMND1, RMND5B, RNASE3, RNASE7, RNF114, RNF130, RNF139, RNF150, RNF157, RNF43, RNFT1, RPA3, RPL12, RPRD2, RPRM, RPS15A, RPS20, RPS25, RPS6KB1,
S100A14, S100A9, S1PR3, SACK1B, SACK1H, SAP18, SCARA3, SCIN, SCUBE2, SDK2, SEC11A, SEC23B, SECISBP2, SEMA4A, SEMA5A, SEPHS2, SERINC5, SETDB1, SETMAR, SF3B3, SF3B4, SFXN2, SGCG, SGK3, SH3BP5,
SHISA2, SHISA9, SIAH2, SIDT1, SIPA1L1, SKIC8, SLC12A2, SLC15A2, SLC16A1, SLC16A14, SLC16A6, SLC16A9, SLC22A23, SLC25A15, SLC25A29, SLC25A43, SLC25A5, SLC27A2, SLC7A2, SLC9A2, SLITRK1, SLX1A, SLX4IP, SMARCC2, SMARCD2,
SMG7, SMG8, SMIM14, SMTNL2, SNX10, SOBP, SORCS1, SOX3, SOX4, SPATA13, SPATA17, SPIDR, SRSF7, ST20-MTHFS, ST6GALNAC2, ST8SIA6, STAG3, STC2, STIP1, STK39, STOM, STOX2, STX16, SULT1A3, SUPT4H1,
SYBU, SYDE2, SYNPO2, SYT10, SYT7, SYTL4, SYTL5, TACSTD2, TAF11, TAF12, TAFA5, TBC1D30, TBC1D5, TC2N, TCEAL4, TCHH, TDRKH, TEKT5, TELO2, TERF2, TESMIN, TET2, TET3, TEX14, TEX15,
THOC7, TIAM1, TIMELESS, TIMM8A, TINCR, TINF2, TLE2, TLE4, TM2D3, TM7SF3, TMCC1, TMEM106C, TMEM150C, TMEM178B, TMSB15B, TMTC2, TMX4, TNRC6A, TOB1, TOM1L1, TOR1A, TOR3A, TPBG, TPD52L1, TPM1,
TRAPPC4, TRIM37, TRIM45, TRMT2B, TRNT1, TSEN54, TSHZ3, TSPAN13, TSPYL4, TTC39A, TTC39B, TTC9, TTF2, TUBD1, TXNDC11, TXNL4B, TYW2, U2AF1, UBE4A, UBFD1, UBTF, UFD1, UGDH, UGT1A6, UGT2B17,
ULBP1, ULK2, UNK, USP18, USP32, VAMP1, VAV3, VHL, VIPAS39, VMP1, VPS45, VSIG10, WDR73, WWOX, XBP1, XPC, YTHDF1, ZBTB2, ZC3H18, ZDHHC23, ZFYVE21, ZIC3, ZIC4, ZMYND15, ZNF165,
ZNF235, ZNF236, ZNF263, ZNF287, ZNF3, ZNF337, ZNF525, ZNF552, ZNF564, ZNF652, ZNF66, ZNF726, ZNF747, ZNF750, ZNF785, ZNRF1, ZSWIM5, ZWINT, ZYG11A
